# CPC005 VCAP 24H-homatropine bromide-10.0

Organism: Homo sapiens
Source: Enrichr library LINCS L1000 Chem Pert
Set type: genes differentially expressed after treatment with a drug or compound
Resource: https://clue.io/

Up-regulated or higher (17):
AASS, ABCC6, CD80, CTBS, GNAI3, IL16, KLHL9, MSX1, NPPB, NQO2, PLSCR2, PTMA, SLC29A1, SPDL1, SQLE, TMEM109, UTP25

Down-regulated or lower (17):
- CLEC1B (C-type lectin domain family 1 member B)
- GATA3 (GATA binding protein 3)
- ATP2A3 (ATPase sarcoplasmic/endoplasmic reticulum Ca2+ transporting 3)
- CRB1 (crumbs cell polarity complex component 1)
- ELK1 (ETS transcription factor ELK1)
- GYS1 (glycogen synthase 1)
- CDKN1A (cyclin dependent kinase inhibitor 1A)
- ACO2 (aconitase 2)
- CLEC4M (C-type lectin domain family 4 member M)
- ATXN7L1 (ataxin 7 like 1)
- GABRA4 (gamma-aminobutyric acid type A receptor subunit alpha4)
- ALDOA (aldolase, fructose-bisphosphate A)
- ALDH9A1 (aldehyde dehydrogenase 9 family member A1)
- BTBD7 (BTB domain containing 7)
- CD164 (CD164 molecule)
- APOC1 (apolipoprotein C1)
- HLA-DRA (major histocompatibility complex, class II, DR alpha)
